# nobox 18509161 newborn ovary lof mouse gpl1261 gds3254

Organism: Mus musculus
Source: Enrichr library TF-LOF Expression from GEO
Set type: genes differentially expressed after knockdown, knockout, mutation or overexpression of the named gene
Resource: http://www.ncbi.nlm.nih.gov/geo/

Up-regulated or higher (478):
Pnpo, Pax8, Id2, AV016279, Brms1l, Rufy3, Cyp4f18, Slc1a5, Nub1, 4930517J16Rik, Lhx6, Smarce1, Selenoi, Ubtd2, Fgf7, Stxbp1, Id4, Gpr39, Grid2, Pdia6, 4931439C15Rik, 4833420G17Rik, Pgk1, Osbpl3, Herc6,
BG073328, Cacna2d1, Crabp2, BM245920, Tmem19, Irak2, Dexi, 4930402F11Rik, C730034F03Rik, Marveld3, Hdgfl3, Gm15050, Prxl2a, BB055232, Eif1ax, 1443326_AT, Timp2, Mir9-2hg, 1420204_AT, Chchd2l2, Pja1, Peds1, Tm6sf1, Mab21l3, BG072687,
Psme1, Hook3, BG976607, Spag5, Dnmt3a, P2rx6, A630072M18Rik, Mtnap1, Cela3b, Mmachc, 4921521D15Rik, Vwa5a, AK014911, Senp7, LOC665506, Eps8l2, Tekt2, Ripply3, Riok3, BB309776, Gprin1, Sfmbt2, Tmem176a, Prkar1b, 2700029L08Rik,
Tob2, Derl1, Ctdsp2, Blmh, Pptc7, Col17a1, Pafah1b2, Cldn15, Kcnj13, AA408650, Rrp15, Fam3a, Man2a1, BB505010, Zfyve28, BB200358, Marco, Slc38a10, Muc5b, Psg21, Caln1, LOC100861869, Mog, Sync, Asb7,
Rab10os, Cyp2c68, Cd55, Plac1, Nap1l3, Pstpip1, Rprml, Utrn, Aopep, Tnnt2, LOC100503057, Ifih1, Btla, AA517134, Hddc3, Fbxo15, Pdlim1, Styxl2, Syn2, Sec11a, Cox16, Zfp93, Efhc2, Cntn2, Prss45,
Zscan22, Pwwp3b, Ywhaq, Nr0b2, Fgf4, Yif1a, Id1, Muc2, Mturn, Hfe, Ehf, Med1, Ociad2, Haghl, Pdcl2, Prss8, Mtrex, BB438335, Hint3, Esrp2, LOC100504952, Ca6, BB475728, Atp5mc3, Mkln1,
Acoxl, Aga, Mkrn1, 5830445D09Rik, Foxa3, Fasl, Trim29, Nr2f1os, Umod, Ensa, Efna1, Gpr33, Krt33a, Lman2, Ptp4a1, 1700097M23Rik, Ikzf5, Ppp1r26, Pclo, Aqp1, Krt25, Rap1gap2, Lima1, 4933432K03Rik, Lrrc52,
Gramd2b, Qki, Mns1, Cd81, BB134886, LOC100504348, Ehd2, Atp1b1, Gbp10, Capn8, Prrc2c, Acot3, Srgap2, BI076611, Yy1, Asb10, Gm15234, Asnsd1, Dnm1, Slc12a7, Grb7, Ist1, Ppp2ca, 2210409E12Rik, Kcnj12,
Rrm1, Six4, Suv39h1, Ak1, Glyat, Bcl10, Lgals8, Ssh1, Frmpd2, D930028M14Rik, Wdr26, BB202735, 5530400K19Rik, 4930563F15Rik, Pkd2, Srbd1, Alpk2, 1700058G18RIK, C1ql3, G0s2, 9130002K18Rik, AI315089, Ank2, Nlrp9c, Btc,
Gm9777, Ighm, Pspc1, Hal, Ncoa7, BG068923, 1456893_AT, Aimp1, BG068662, Pccb, Gpr108, 1810058N15Rik, Cdc50b, Gjb5, Miga1, Slamf6, Csnk1e, Slc13a4, Apold1, Dtna, Klhl26, Trim27, Snph, Gabpb2, Clic3,
Rmnd5b, Gpd1l, Iigp1, Pde1c, Spib, Dmrt1, 1810019D21Rik, Gad1, Atp2b4, 4931413K12Rik, Ap3m2, Sftpd, 1700010H22Rik, Ube3d, Galnt7, Vdac1, Prdx5, Nisch, Coq8a, Or51e1, Galnt9, Slc22a3, Trim12c, Pym1, Gypa,
Lgr5, Tubb3, 1600012H06Rik, Pla2g1b, Lcp2, BB036646, Cpa3, Arvcf, Ccdc71l, Dntt, Traf3ip3, Dck, Zdhhc14, Ndufa1, BB639333, Abcd3, Dsp, Mccc2, Tspan6, Pmaip1, Retsat, Irf9, Nr2c1, Sdhc, Hsd17b2,
Aldh1l1, Mpp7, Klhl23, Lix1l, 2210411G17Rik, Arnt, Pbx1, Baat, Sv2b, Tmem123, Cfap45, Bbs12, Fam117a, BB553832, Ces2g, Spats2l, Sh3gl3, Tafa4, Fam89a, Tsc22d1, Vrk2, Nectin1, Xlr5b, Prrt4, Prl3c1,
Svs5, Ppard, Brd3, Ccnc, Chrna6, Ucma, Crkl, Slc4a8, Ptgfrn, Trmt1l, H2bc6, Lratd2, Irgm1, Pln, Ppdpf, Baiap2l1, Zfp707, Tuba8, Zfp617, Spp2, BC048403, Tex36, Selenbp1, Cks2, BB541393,
Zfp563, Mtm1, BB409314, Lbhd2, Cd247, C76628, Ros1, 1420078_AT, Igh-VJ558, BB667512, Orai2, Fam228a, Bcl11a, Pthlh, Stx19, Trip6, Tmprss11f, Slc60a1, Hagh, Ank1, Capza2, A430093F15Rik, LOC100040601, Gm2137, Plp2,
Fgf21, Cacna1a, Lurap1, AI854703, Phgdh, Slc1a6, Prdx6b, Tmprss11e, 4930445B03Rik, Tut7, Tcf25, D2Wsu107e, C030014A21Rik, Fam20c, Numb, Ghr, Panx3, Crabp1, Ca2, Isy1, Mrps18c, Kif17, BG071004, Mettl24, Cryga,
Cdhr1, Dbp, Irf6, Fndc1, Nt5c2, Rapgef5, Capzb, Zfp988, Rap2b, Upk1b, BB204535, Oxct1, Nav2, Nle1, D10Ertd533e, Gm4425, Slc26a8, Elp1, Clic6, Casp6, Btn1a1, Bad, Prnd, 4930539J05Rik, Kif5c,
Usb1, Nr6a1, Vps8, BM941075, AI642706, 5033417F24Rik, Vcan, Srsf6, Macc1, Spp1, Sgce, Bdh2, Phlda3, 1600014C10Rik, 2210416O15Rik, Neurod2, E130317F20Rik, Pop5, Dock2, Sgk3, Muc20, Zfp260, Tmed11, Tsr3, Tm2d2,
Ccs, Usp20, 4930403L11Rik, Ufsp1, Slc25a47, Nmb, Spata21, Arl6ip1, Slco4a1, Adamtsl5, Gm5544, Slc45a2, Gcnt3, Fbxo3, Fgfbp1, Hmmr, Tm9sf3, Ms4a6d, Uqcrq, BB468375, Egr4, Abcg3, Isg15, Nfkbia, 4933415B22RIK,
Ankrd46, Akap19, AU015791

Down-regulated or lower (352):
1447790_AT, 1458173_AT, 1520401O13Rik, 1700082C02Rik, 1700084K02Rik, 2810403D21Rik, 3100002H20Rik, 4833420L08Rik, 4921515E04Rik, 4933406L23Rik, 5430400D12Rik, 5430437J10Rik, 9030622M22Rik, 9430064K01Rik, A330084C13Rik, Abca9, Abce1, Abi3bp, Actl6b, Adamts4, Adora2b, Adra2b, Afg2a, Afg3l2, Ago4,
Ak4, Aldh9a1, Alyreffm1, Anapc15, Anapc5, Ankle2, Ankrd6, Ap4b1, Apob, Ar, Arfgap2, Arhgap20, Arid1a, Arid5b, Asb8, Atad2, Atp1a4, Atp6v1b2, Atp7a, AU022436, AU022751, Aven, AW491018, AW554761, BB016042,
BB139984, BB211820, BB336629, BB364990, BB449984, BB480730, BB532588, BB750374, BC051628, Bclaf1, BE980518, Bend4, BG069405, BG069857, BG069908, BG070581, Bicra, BM122132, BM240069, BM250494, BQ176982, Brca2, C77805, C85445, Cacnb4,
Cad, Cage1, Camk2d, Camkmt, Casq2, Castor2, Cby2, Ccdc146, Ccdc186, Ccdc91, Ccnh, Cd164l2, Cdc42bpa, Cdv3, Cend1, Cep55, Cep78, Ces1g, Chd7, Cherp, Clip4, Cnot2, Cnot6l, Col9a3, Cops3,
Crygd, Cutc, Cyp2d34, D6Ertd474e, Dcaf17, Dcbld2, Dctd, Ddias, Degs1, Dicer1, Dnaaf10, Dnmt3b, Dpp4, Dpp7, Dscc1, Dtwd2, Dtx2, Dusp7, E2f1, E2f5, Eftud2, Elac2, Eln, Eme1, Epb41l2,
Epha7, Exd1, Fam107b, Fam13c, Fank1, Fastkd1, Fat1, Fgd1, Fgf13, Fip1l1, Fkbp6, Fmn2, Fzd5, G3bp2, Gabpb1, Gid4, Gja3, Gm17638, GM19310, GM20323, Gm44196, Gm4632, Gm8801, Gnl3, Gorasp1,
Gsdme, Gtf2b, Gtsf1, Helq, Herc1, Hexd, Hspa8, Hsph1, Htra1, Ift27, Igf2bp2, IMAGE:619641, Ino80e, Ipo7, Isl1, Jag1, Jmjd6, Kat6b, Kcnj15, Kctd16, Kctd21, Kctd4, Kdm5a, Kif16b, Kif4,
Kit, Klhl15, Klrb1a, Klrb1f, Kntc1, Kpna2, Krt6a, Krtap19-9b, Krtap6-3, Ldlrap1, Lias, Lipt1, Lipt2, LOC100045148, Lonrf3, Lsm14a, Maco1, Map1lc3b, Map3k4, Mapk10, Marchf6, Matn2, Pcm1, Mettl13, Micu3,
Mink1, Mios, Mis18bp1, Misfadt, Mlec, Mphosph9, Mrpl15, Mrpl48, Mrpl9, Msantd3, Msh3, Mtfr1l, Mtus1, Mvd, Mycl, Myh1, Myrip, Nacc2, Nbas, Necap2, Neurod4, Nfxl1, Nlrp4c, Nobox, Nol8,
Nop14, Nos1, Nptx2, Nrarp, Nsd2, Nsf, Nudt17, Ogfrl1, Olah, Or5p57, Orc1, Otc, Otud7a, Pa2g4, Pak1ip1, Pard6b, Patj, Pcdh7, Pcgf6, Pgbd5, Phb1, Phtf2, Pigo, Pkp2, Plcz1,
Plekha8, Plpp5, Plxnc1, Pold3, Polr2e, Ppp3cb, Prickle2, Prkag2, Prmt7, Ptch1, Ptges3, Qtgal, Rala, Ranbp17, Rcc2, Rdx, Recql4, Rfx5, Rhpn2, Rimklb, Rims1, Riox2, Ripor2, Rnf103, Rnf225,
Rock1, Rpap2, Rpl17, Rps4l, Rspo2, Rtcb, Rusc2, Sall4, Sap18b, Sarm1, Satb2, Sdc1, Sema3b, Sema6a, Senp1, Serhl, Sfr1, Sh2b3, Silc1, Slc26a2, Slc39a6, Slc4a1ap, Slco3a1, Smok3a, Snapc1,
Sod2, Sohlh1, Sp6, Spry4, Sptbn1, Stard4, Stard9, Steap2, Stpg1, Syce2, Taf1a, Taf1b, Tbc1d15, Tbc1d20, Tcrb-J, Tdrp, Tfb1m, Thap4, Tinf2, Tle6, Tmem108, Tmem97, Tnks, Trappc2l, Trim37,
Trim75, Trio, Trmt2b, Tsc22d1, Tspan13, Tti2, Ube2c, Ube2s, Ube4a, Ubox5, Ubxn8, Unc13c, Usp15, Usp7, Vipr2, Blm, Wdr36, Wwc2, Xpa, Yipf6, Zfand3, Zfand6, Zfp414, Zfp521, Zfp655,
Zfp706, Zswim3

Study: GDS3254
